Set: GSK3A knockdown 96h HA1E
Species: Homo sapiens
Database: Enrichr library L1000 Kinase and GPCR Perturbations
Set type: genes differentially expressed after knockdown, knockout, mutation or overexpression of the named gene
Resource: https://clue.io/

Up-regulated or higher (300):
NEU2, TTC38, SLC39A9, OR2J2, LOC100130741, DUSP8, FAS, TCHH, IFNA2, HNF4G, LAMA3, SLC4A8, HEPH, SDC2, PIAS4, CAPN10, ADARB1, ADRB2, FAM66D, CDKL2, ZNF157, SEMA3D, TIGD6, GHR, TRIM26,
CAPN11, GP6, BMPR2, FLJ21369, MIA2, GFM1, NXF2, DKFZP547G183, CASP5, MID1IP1, TBX4, TMC7, DNAJC28, RNF32, FLJ11292, BAMBI, KCTD17, NGF, KRT84, ST3GAL2, PDE10A, ANKRD40CL, PRX, NPHP4, FOXN3-AS2,
CTRL, TRAIP, EEA1, BAIAP2L2, RGS6, COQ8B, LRRC3, DUX1, TRPC2, SPHK2, H2BC15, GRIK5, EPN1, PAWR, PLCH2, FAM182A, PEX5L, SLC67A1-AS, CEP290, BMP3, STAT2, PHAF1, MUS81, MPPED1, DNAJC3,
NDUFAF7, IL17A, EXO5, RAB33B, PSMD2, C2CD3, LCOR, SLC12A4, GCGR, CDKL1, GDF9, KCNA10, PRDM8, SOCS7, NEK1, ALDOC, MYO1A, NAIP, C6orf47, ITSN1, FIG4, ERBB3, DIAPH2, WDR59, QTGAL,
MATN1, MCF2, RASSF8, ATXN2L, KLF17P1, EPB41L4A, FGF8, VEZT, KNOP1, CDK5R1, ZBTB14, FAM186A, H2BC13, XRCC1, KCNK13, TSR3, DCLK2, RARA, FAM182B, GALR2, DOCK5, MSI1, POU2F3, CYP2W1, COL4A3,
NCOA2, CFDP1, TUBB7P, PPARA, DNAJC15, SPATA1, FOSL2, GNAI1, SLC2A4, KIFC3, IFNW1, PRKAR1B, DKFZP434C153, DYNC1I2, PPP4R2, NUP214, CRIP1, OCLN, CDR1, TBC1D30, MBL1P, LUZP2, SLC18A2, VWA7, SPATA2L,
TLL2, HCG9, HTR4, DNAJC4, MATN4, DIO3, NAT8B, REPS1, MISP, HS3ST3B1, NUDT7, LOC57399, HOXA6, GPR32, CIC, MAP3K13, TMEM94, ZNF613, SUV39H2, ASCL2, VCPIP1, TBC1D22A, VAV3, FOXC2, SYNGR3,
SOS2, KRT19P2, TLR4, COL8A1, MYO7B, KLHL35, HOXB8, KLHL29, WIF1, CPT1A, C2CD2, PDX1, PFN1, CCDC30, ACHE, XIAP, PTPRJ, WRNIP1, CCDC186, PCDHGB5, ANKH, FGF20, L3MBTL1, SHOX, MAFB,
MAST2, ITPK1, ADARB2, VNN2, SPIDR, TAT, ALK, ACVR1B, CLEC1B, ZNF780B, PSORS1C1, ZFHX2, DRD2, HDLBP, HNF4A, CXCR5, NBR2, LIM2, ADCY9, BEAN1, MRAS, ANKRD34C, GPR135, RBL2, CNTNAP3B,
RTEL1, ATP11A, LPAL2, GRTP1, DOT1L, SPP1, HTR7, RAB27A, VHL, MGRN1, MGC4859, SLC1A4, ZNF471, ASB4, GRAP, GPR45, PMS2P4, PDE4D, ZBTB7A, DMC1, MEGF6, RASAL2, TTBK2, ZCCHC14, AKAP13,
ZBTB17, KCNK10, ZNRF4, LRFN4, PLOD3, INPP5D, CYP2B6, PPFIBP1, E2F1, C22orf31, GTPBP1, ERC1, LOC440792, LOC647070, CACNA1G, IKZF1, TRIM15, CDY1, LOC1720, MYH15, SNAPC2, CEND1, ARID3A, DOCK9, OR3A2,
PTPN12, MORC1, SAFB, BICRAL, ARL15, ANKRD36BP2, HIPK3, BCL2, FKBP6, OTOF, CEP164, FAM224A, ACTL7B, ZBTB22, OR11A1, CNOT9, GPR39, GP9, KIF3C, SMG1, RUNX2, RNASEL, ZNF75D, ZNF304, ONECUT2

Down-regulated or lower (300):
ASMT, AUNIP, TTC21B, KCNC4, KRT37, PAGE4, MRPS22, RAD51AP1, NCLN, CIAO3, ARMC8, NMT1, NDUFA10, CEP97, ANXA2P3, RPL9, NRL, OCLM, CRYBG1, ANKLE2, HOXD13, RPL27, OR52A1, UCP3, MTNAP1,
USP46, SPAG11B, KCNJ14, HIF1A, LHX5, HUWE1, GSTT1, MTOR, AMOT, POLR3F, SENP3, MKRN7P, PRRG2, MSN, GNAT1, BRSK2, RPL36A, SENP5, INVS, HTR7P1, CD44, XCR1, RPS10, GPR50, PYGO1,
FOXN1, KLF8, DDAH1, AOC4P, EDRF1, CDK20, GAPDH, FGF22, ZWINT, RBMY2FP, PADI4, FKBP15, GM2A, YARS2, HJURP, PDE12, NPR2, THOC5, SGSM3, RPL7, GGA3, MIR600HG, TACSTD2, ADPGK, OPRL1,
ESYT1, VPS33B, RPLP0, BTK, LBX1, TRIM17, RPL19, OR7C1, CMPK1, SPON2, GUCY2D, FKBP4, RPL17, RORB, OR10C1, CLCN1, RPL21, MOS, TAFAZZIN, H2BC14, LRRC14, PXDN, MTMR8, SCNN1G, TAS2R7,
POT1, DNAJB12, RPL39, IL17B, FAIM2, CRHR2, NIN, GABRR2, WDR77, H2BC3, RPS3A, CADM4, SLC4A1AP, UBC, TAPBPL, BTRC, OTUB2, DCAF8, CAPZB, DCAF15, DRG2, VOPP1, SVIL, ABCF2, EXT1,
SLC5A4, TIMELESS, GTF3C3, ULBP1, LOC80054, HRC, NPY2R, FN3K, TRIT1, TCL6, GPX5, WDR55, INHA, RPS28, TUBB6, QTMAN, PPCDC, PIK3C3, TEDAR, HOXB2, ATG10, MRPS11, DCAF11, PAX9, SMAD9,
ARR3, INPP5B, CGGBP1, BTN2A3P, MEST, NDUFA7, RPL18, TES, PPIEL, ZNF783, CLTB, RND3, TUBG2, PLGRKT, EXO1, RPL7A, SORT1, MMP26, IKZF2, ELOVL5, RPS4X, BNIP3, RPS24, ING1, ZDHHC6,
PLEKHO1, IRGC, RBM22, MED27, MINAR1, RNF38, RPL32, ASRGL1, PRAMEF11, CCN1, DLGAP1, ADAMTSL4, RPL24, GPR107, OSM, KRTAP5-9, MRPL4, AGRP, FSHR, SMARCB1, GOSR2, CDK13, CCL13, MCM2, HNRNPA3P1,
DUSP11, INTS12, INO80B, SLC1A6, AKAP8L, RPL11, INTS14, RPL39L, ACOX3, RFC1, DTX2P1-UPK3BP1-PMS2P11, ZDHHC4, DZIP3, POU6F1, ARNT2, RPSA, TAAR2, RPS13, DCAKD, PRY, CHRNE, PKD2L2, OR12D2, RPLP1, ART1,
NUDT2, TRMO, FBXL8, MBTPS2, IGLV6-57, ZKSCAN5, LOC100506571, TBC1D29P, RPS27A, PSMB6, NRF1, ZNF35, REM1, EFNA2, LMAN1L, RECQL5, CCDC57, SERPINB13, MT2A, MUC3A, GJA9, KRT32, RPS15, RBM48, OR2B6,
EXOG, MED8, NPAS3, TIMP1, TRMT61B, QPCTL, BRIX1, ZIC4, RPL23A, SMG6, ARL4D, ADAM20, TRPM2, RGR, APTX, TACC1, RPS23, DCAF13, ERCC4, CD28, TAF6L, NPPC, PPIAL4A, CHAT, GTF2H1,
PCIF1, KLK15, NUP88, AP3S2, RPS27, APOO, DNM1L, SIRAL2, SIN3B, LPAR3, HTR6, THTPA, PNPLA2, GYPB, ABRAXAS2, PGP, SAR1A, AMIGO2, COL19A1, SCGB2A1, PIGO, C10orf88, ZCCHC4, YIPF6, CWF19L1
